Gene list: BI-78D3_A-427
Species: Homo sapiens
Database: Harmonizome dataset Tahoe Therapeutics Tahoe 100M Perturbation Atlas
Description: BI-78D3 perturbation in A-427 cell line (Tahoe Therapeutics)
Set type: drug perturbation
Association: gene-drug perturbation associations by differential expression of gene following drug perturbation
Measurement: gene expression by RNA-seq

Increased expression (100):
- SEMA3A (semaphorin 3A)
- HSP90AA1 (heat shock protein 90 alpha family class A member 1)
- NLGN1 (neuroligin 1)
- HMGA2 (high mobility group AT-hook 2)
- SEMA3C (semaphorin 3C)
- EHBP1 (EH domain binding protein 1)
- RAB7A (RAB7A, member RAS oncogene family)
- GAPDH (glyceraldehyde-3-phosphate dehydrogenase)
- PCDH7 (protocadherin 7)
- SERPINB2 (serpin family B member 2)
- ROBO2 (roundabout guidance receptor 2)
- HSP90AB1 (heat shock protein 90 alpha family class B member 1)
- EGR1 (early growth response 1)
- SCD (stearoyl-CoA desaturase)
- HERC4 (HECT and RLD domain containing E3 ubiquitin protein ligase 4)
- NHSL1 (NHS like 1)
- MMP12 (matrix metallopeptidase 12)
- LRRTM4 (leucine rich repeat transmembrane neuronal 4)
- PITPNC1 (phosphatidylinositol transfer protein cytoplasmic 1)
- ZSWIM6 (zinc finger SWIM-type containing 6)
- YAP1 (Yes1 associated transcriptional regulator)
- RASAL2 (RAS protein activator like 2)
- ADIPOR2 (adiponectin receptor 2)
- JMJD1C (jumonji domain containing 1C)
- ERC1 (ELKS/RAB6-interacting/CAST family member 1)
- DPYD (dihydropyrimidine dehydrogenase)
- ASPH (aspartate beta-hydroxylase)
- DCBLD2 (discoidin, CUB and LCCL domain containing 2)
- ARIH1 (ariadne RBR E3 ubiquitin protein ligase 1)
- SLC7A11 (solute carrier family 7 member 11)
- DDIT3 (DNA damage inducible transcript 3)
- USP34 (ubiquitin specific peptidase 34)
- UAP1 (UDP-N-acetylglucosamine pyrophosphorylase 1)
- PHLDA1 (pleckstrin homology like domain family A member 1)
- EPHA5 (EPH receptor A5)
- SIK3 (SIK family kinase 3)
- NECTIN3 (nectin cell adhesion molecule 3)
- AFF4 (ALF transcription elongation factor 4)
- EIF4G1 (eukaryotic translation initiation factor 4 gamma 1)
- INTS6 (integrator complex subunit 6)
- AKAP12 (A-kinase anchoring protein 12)
- NEBL (nebulette)
- VMP1 (vacuole membrane protein 1)
- EGFR (epidermal growth factor receptor)
- DIP2B (DIP2 acetate--CoA ligase B (putative))
- PCDH9 (protocadherin 9)
- TENM3 (teneurin transmembrane protein 3)
- LOC102724023 (glutamine amidotransferase class 1 domain containing 3B)
- RAB10 (RAB10, member RAS oncogene family)
- NABP1 (nucleic acid binding protein 1)
- TAS2R14 (taste 2 receptor member 14)
- SETX (senataxin)
- ZNF407 (zinc finger protein 407)
- RABGAP1L (RAB GTPase activating protein 1 like)
- IMMP2L (inner mitochondrial membrane peptidase subunit 2)
- LPP (LIM domain containing preferred translocation partner in lipoma)
- CMIP (c-Maf inducing protein)
- HSPD1 (heat shock protein family D (Hsp60) member 1)
- DST (dystonin)
- HDAC9 (histone deacetylase 9)
- NEGR1 (neuronal growth regulator 1)
- SRGAP1 (SLIT-ROBO Rho GTPase activating protein 1)
- ZEB1 (zinc finger E-box binding homeobox 1)
- SON (SON DNA and RNA binding protein)
- PRKCE (protein kinase C epsilon)
- RACK1 (receptor for activated C kinase 1)
- EIF4G3 (eukaryotic translation initiation factor 4 gamma 3)
- MACF1 (microtubule actin crosslinking factor 1)
- IPO7 (importin 7)
- ZNF804A (zinc finger protein 804A)
- ANKRD17 (ankyrin repeat domain 17)
- ASXL2 (ASXL transcriptional regulator 2)
- DTNA (dystrobrevin alpha)
- PDGFC (platelet derived growth factor C)
- BABAM2 (BRISC and BRCA1 A complex member 2)
- L3MBTL4 (L3MBTL histone methyl-lysine binding protein 4)
- LRBA (LPS responsive beige-like anchor protein)
- FNIP1 (folliculin interacting protein 1)
- RPLP0 (ribosomal protein lateral stalk subunit P0)
- NFAT5 (nuclear factor of activated T cells 5)
- AGAP1 (ArfGAP with GTPase domain, ankyrin repeat and PH domain 1)
- ARID1B (AT-rich interaction domain 1B)
- EIF4G2 (eukaryotic translation initiation factor 4 gamma 2)
- TTC27 (tetratricopeptide repeat domain 27)
- UTRN (utrophin)
- C6orf62 (chromosome 6 open reading frame 62)
- SLC38A1 (solute carrier family 38 member 1)
- HIVEP2 (HIVEP zinc finger 2)
- AP1G1 (adaptor related protein complex 1 subunit gamma 1)
- MSRB3 (methionine sulfoxide reductase B3)
- KDM2A (lysine demethylase 2A)
- TPI1 (triosephosphate isomerase 1)
- KCNQ5 (potassium voltage-gated channel subfamily Q member 5)
- TANC2 (tetratricopeptide repeat, ankyrin repeat and coiled-coil containing 2)
- ZBTB20 (zinc finger and BTB domain containing 20)
- EEF1A1 (eukaryotic translation elongation factor 1 alpha 1)
- CLTC (clathrin heavy chain)
- BNIP3L (BCL2 interacting protein 3 like)
- PACS1 (phosphofurin acidic cluster sorting protein 1)
- CREM (cAMP responsive element modulator)

Decreased expression (100):
- AREG (amphiregulin)
- RPS27A (ribosomal protein S27a)
- VIM (vimentin)
- PTMA (prothymosin alpha)
- TOP2A (DNA topoisomerase II alpha)
- SMC4 (structural maintenance of chromosomes 4)
- KDM3A (lysine demethylase 3A)
- UBC (ubiquitin C)
- ARL6IP1 (ARL6 interacting reticulophagy regulator 1)
- HNRNPA2B1 (heterogeneous nuclear ribonucleoprotein A2/B1)
- NUCKS1 (nuclear casein kinase and cyclin dependent kinase substrate 1)
- ADGRG6 (adhesion G protein-coupled receptor G6)
- AHNAK (AHNAK nucleoprotein)
- OGA (O-GlcNAcase)
- PDE4D (phosphodiesterase 4D)
- HNRNPH1 (heterogeneous nuclear ribonucleoprotein H1)
- RRM2 (ribonucleotide reductase regulatory subunit M2)
- TPT1 (tumor protein, translationally-controlled 1)
- CALM2 (calmodulin 2)
- MYL12B (myosin light chain 12B)
- H1-0 (H1.0 linker histone)
- SLC38A2 (solute carrier family 38 member 2)
- EIF4A2 (eukaryotic translation initiation factor 4A2)
- ZNF217 (zinc finger protein 217)
- YBX1 (Y-box binding protein 1)
- YBX3 (Y-box binding protein 3)
- TPR (translocated promoter region, nuclear basket protein)
- MYL12A (myosin light chain 12A)
- NAP1L1 (nucleosome assembly protein 1 like 1)
- CRISPLD1 (cysteine rich secretory protein LCCL domain containing 1)
- SF3B2 (splicing factor 3b subunit 2)
- RAD21 (RAD21 cohesin complex component)
- MIS18BP1 (MIS18 binding protein 1)
- RPL38 (ribosomal protein L38)
- MKI67 (marker of proliferation Ki-67)
- PNISR (PNN interacting serine and arginine rich protein)
- STARD4 (StAR related lipid transfer domain containing 4)
- IFIH1 (interferon induced with helicase C domain 1)
- CXADR (CXADR cell adhesion molecule)
- NCAPD2 (non-SMC condensin I complex subunit D2)
- CPOX (coproporphyrinogen oxidase)
- HMGB1 (high mobility group box 1)
- PRR11 (proline rich 11)
- PPP2R5E (protein phosphatase 2 regulatory subunit B'epsilon)
- OXR1 (oxidation resistance 1)
- CENPF (centromere protein F)
- ROCK1 (Rho associated coiled-coil containing protein kinase 1)
- RBM25 (RNA binding motif protein 25)
- MED13L (mediator complex subunit 13L)
- NDUFV2 (NADH:ubiquinone oxidoreductase core subunit V2)
- HMGB2 (high mobility group box 2)
- ATP5F1B (ATP synthase F1 subunit beta)
- FTL (ferritin light chain)
- EGLN1 (egl-9 family hypoxia inducible factor 1)
- XPO1 (exportin 1)
- CLPTM1L (CLPTM1 like)
- TAF1D (TATA-box binding protein associated factor, RNA polymerase I subunit D)
- CENPE (centromere protein E)
- BIRC2 (baculoviral IAP repeat containing 2)
- NPEPPS (aminopeptidase puromycin sensitive)
- QKI (QKI, KH domain containing RNA binding)
- NEK7 (NIMA related kinase 7)
- CAVIN1 (caveolae associated protein 1)
- MDM2 (MDM2 proto-oncogene)
- CUBN (cubilin)
- DEK (DEK proto-oncogene)
- PPP1CB (protein phosphatase 1 catalytic subunit beta)
- RPS24 (ribosomal protein S24)
- PCNP (PEST proteolytic signal containing nuclear protein)
- CSE1L (chromosome segregation 1 like)
- CDCA2 (cell division cycle associated 2)
- KIF4A (kinesin family member 4A)
- TPX2 (TPX2 microtubule nucleation factor)
- EEF2 (eukaryotic translation elongation factor 2)
- YWHAB (tyrosine 3-monooxygenase/tryptophan 5-monooxygenase activation protein beta)
- ACTR2 (actin related protein 2)
- RPL19 (ribosomal protein L19)
- PRKDC (protein kinase, DNA-activated, catalytic subunit)
- FUS (FUS DNA/RNA binding protein)
- VCL (vinculin)
- NEMF (nuclear export mediator factor)
- ECT2 (epithelial cell transforming 2)
- GMPS (guanosine monophosphate synthase)
- AFG3L2 (AFG3 like matrix AAA peptidase subunit 2)
- IL6ST (interleukin 6 cytokine family signal transducer)
- KIF5B (kinesin family member 5B)
- ANKRD36 (ankyrin repeat domain 36)
- SLC25A5 (solute carrier family 25 member 5)
- DDB2 (damage specific DNA binding protein 2)
- SRSF7 (serine and arginine rich splicing factor 7)
- CDC27 (cell division cycle 27)
- MARCHF6 (membrane associated ring-CH-type finger 6)
- VDAC1 (voltage dependent anion channel 1)
- STAG2 (STAG2 cohesin complex component)
- MARS1 (methionyl-tRNA synthetase 1)
- WNK1 (WNK lysine deficient protein kinase 1)
- TUBB6 (tubulin beta 6 class V)
- SET (SET nuclear proto-oncogene)
- NCOR1 (nuclear receptor corepressor 1)
- PAXBP1 (PAX3 and PAX7 binding protein 1)
